CRCGN010_HEPG2_24H:B03
Homo sapiens, Harmonizome dataset Carcinogenome Chemical Perturbation Carcinogenicity Signatures

DMSO perturbation at 24 h in HEPG2 (Carcinogenome)

Set type: small molecule perturbation
Association: gene-small molecule perturbation associations by differential expression of gene following small molecule perturbation
Measurement: gene expression by L1000 assay

Increased expression (28):
STK10, PPP1R13B, UBQLN2, CLPX, PPARG, CHN1, C2CD2, ABCC5, GARRE1, MEST, CD40, GSTZ1, PRKCQ, PDE2A, MAP7, IKZF1, NFATC4, JADE2, ASAP1, SGCE, ZNF143, CHEK2, ZNF589, SOCS2, RPL39L,
HLA-DRA, DIPK1A, HSPA1A

Decreased expression (31):
SLC35F2 PCNA POLR2I IARS2 NRIP1 CHMP4B CD320 ZMIZ1 LSM5 TP53BP2 TLR4 PRPF4 TGIF1 WASHC4 FBXO7 TP53TG5 GPBP1L1 S100A11 PDHX MAP4K4 COX6B1 MRPL19 RUVBL2 SP3 SLC25A2
PCK2 PSMB3 RNLS SUPV3L1 CCDC81 ARHGEF17
